# CPC011 PC3 24H-trichostatin a-10.0

Organism: Homo sapiens
Source: Enrichr library LINCS L1000 Chem Pert
Set type: genes differentially expressed after treatment with a drug or compound
Resource: https://clue.io/

Up-regulated or higher (186):
A4GALT, ACKR4, ACO2, ADIPOR1, AHCYL2, AK2, AKR1C2, AKR1C3, AMDHD2, ANGEL2, ANKRA2, ANXA2, AP1S1, APBB2, APMAP, APOE, ARHGAP28, ARID1A, ARL4C, ARMC1, ASPH, ATP5MJ, ATXN2L, BAP1, BATF,
BCL7A, BCL7C, BEST2, BIN3, BMP15, BNIP3, C11orf71, C1orf116, C1QA, C1QB, CA12, CA5BP1, CACNA1D, CACNA1F, CAPN10, CAPN9, CBFA2T2, CCDC59, CCKBR, CCND1, CCND2, CD58, CDK10, CDK13, CHERP,
CHMP4A, CHRDL1, CIZ1, CLCN7, CLPX, CLTA, CLU, COG4, COL1A1, COL6A3, COPS7B, COPS8, COPZ2, CREG1, CRH, CXCL5, DCAF11, DCTD, DDX52, DHRS12, DHX38, DKK3, DNMT3L, DPM2, DR1,
DSG2, DST, DSTNP2, DYRK2, ECEL1, EDA, EI24, EMG1, ENSA, EP400, EPB41L1, EPOR, ERBB3, ETV5, FAM174C, FAM53C, FASTKD5, FBXL14, FBXO24, FOXC2, FSHB, FZR1, GABRA6, GADD45A, GHR,
GNAI3, GNB5, GOLGA1, GRWD1, GSC2, GTF2E2, H2BC4, HSPH1, IPO13, ITGA2, ITGB4, ITPR1, KCND3, KCTD14, KIAA0753, KIF18B, LAMA3, LAP3, LDAH, LHCGR, LHFPL6, MAP2K2, MAP3K4, MEIS3P1, MELK,
MIA2, MPIG6B, MTF2, MTMR7, MYNN, NABP1, NAXD, NBR1, NCR3, NEU2, NEUROG3, NFKB2, NOP14-AS1, NOTCH1, NPM1, ODR4, OGFOD3, PAGR1, PGM1, PIGF, PIN1P1, PMEPA1, PNP, PPP2R5D, PPP6R1,
PRCP, PTK2B, PTPRF, RAB3GAP2, RAD50, RC3H2, RENBP, REX1BD, RIPOR1, RMC1, RPAIN, SEPTIN6, SLC27A3, SLC5A6, SPP1, SRCAP, STAMBP, TAF1A, TAF7L, TALDO1, TCP10L3, TCP11L1, TMEM97, VAMP2, VCAM1,
WASHC3, XK, ZNF586, ZNF813, ZNF814, ZNF816, ZNF91, ZSCAN5A, ZSWIM1, ZWILCH, ZWINT

Down-regulated or lower (224):
SMAD3, JPT2, FHL1, ATP6V0E1, POLR1HASP, CNOT7, NPRL3, DCK, CYP1A1, CSPG5, GTF2A1, ACTN4, ZP2, ASGR1, LINC01558, ZSCAN16, ILK, CDHR1, CD52, ALG12, GABRR2, RUVBL1, ZNRF4, GH1, COA1,
MYL9, CCNT2, ADCY1, EED, ABHD4, ELK4, UGDH, TOP2A, CRY2, ZNF93, SLC25A46, BMP7, B3GALT1, ADAMTS9, GABRP, NENF, H2AC8, ATF4, RAC2, FBLN1, SCRN1, ZYX, CLEC1B, BRF2, MISP,
OXCT1, BABAM2, CASP10, KNL1, GLOD4, ABCA2, NUDT21, GATA3, CDC16, PSME2, ARL3, CLEC7A, TIMM17B, CES3, ADD3, PRKAR1B, FUBP1, FOXD2, AMACR, RECK, ATP2A3, GRK3, ALX3, GPR161, RFX5,
ZNHIT1, COL10A1, BAHD1, DSP, ZZZ3, CALY, DMAC2L, BOP1, ARHGAP25, ADAM5, CRYZ, CDKL5, NUP133, ZPBP, UTP25, AASDHPPT, FGFR2, ASIC2, HBB, AKAP13, PMP22, ZNF84, NMT1, BCKDK, MEF2C,
ASB1, GAP43, CEACAM5, RPN1, AMD1, DAXX, DENR, GFI1B, PCM1, CTSE, COMMD4, FXYD7, ENOPH1, DUSP4, DDX43, ACTR2, BTN3A1, DCAF7, FOSL1, CACNB1, FZD1, VPS72, DEGS1, KNG1, WASF3,
ALOX5AP, NOSIP, POLD4, AMMECR1, DDR1, CCL5, CD84, DICER1, GORASP2, HILPDA, ALMS1, LYRM1, SH3BP5, SLC25A16, CD6, UBE2L6, FERMT2, ZC2HC1C, AURKA, BBIP1, ATXN7L1, ACTR5, AMIGO2, ZZEF1, FRAT2,
BHLHE40, CCL18, DYNC2LI1, ADCY9, GRM4, FBLN2, GAS2, NIPSNAP1, HROB, MVB12B, FRZB, CALML3, ALDOA, ZSCAN12, AARSD1, TCERG1, CAMK2G, BLCAP, ZNF839, ADAM28, NPBWR2, CDV3, ARHGAP33, FBXO11, APPBP2,
SGF29, NALF2, MYBL2, AP1M2, CD47, MTCL1, ARMC8, AMH, CD209, EPHB1, ANKRD27, HLA-DMA, ACSBG1, ARHGEF40, GAPDH, MYO1F, AKT3, CROCCP3, STAT5B, CHRNG, LINC01565, CROCC, APOBEC3G, FDFT1, TMCO1,
C2CD2, PTPRC, EPHA4, ASMT, FKBP1A, ADGRE3, EYA2, ZRSR2, ADSL, FGF18, BLK, COL5A1, GMIP, ERLIN1, BIN1, ACVR1, CDKN1C, HNRNPH2, CREB1, NRF1, TRAPPC6A, H2BC8, COL4A6, FEV
